Set: trichostatin A-1306
Species: Homo sapiens
Database: Harmonizome dataset CMAP Signatures of Differentially Expressed Genes for Small Molecules
Set type: small molecule perturbation
Association: gene-small molecule associations by differential expression of gene following small molecule perturbation
Measurement: gene expression by microarray

Increased expression (100):
ABCG1, ABHD6, ACOX1, ACP6, ADAM23, ADAM28, ADGRL1, AMIGO2, ANKRD6, APBB2, ARL3, ARL4C, ASMTL, ATP10D, ATP13A2, ATP1B1, ATP7A, BACE1, BIK, BMAL1, CAMSAP2, CBLB, CD48, CD59, CELSR2,
CEP70, CLGN, CPM, CPNE3, CTNNA1, CYB5R1, DHRS1, DNAJC6, DNM3, DOCK4, DSE, ECI2, EPAS1, EXTL2, F11R, FEZ1, FOXD1, FUCA1, GCAT, GCH1, GIPC1, GLRX, GLTP, GM2A, GPR65,
HCFC1R1, HOXA1, HOXA5, HRH1, IFIT2, ITIH4, KIF5C, LRRFIP2, MAN1A1, MARCKS, MED27, MPZL1, MYBL1, MYH10, NCAM1, NMRK1, PADI2, PCNX2, PDE4DIP, PDE6D, PEX1, PEX6, PFKM, PFN2, PLA2G4A,
PLEKHA5, PLS1, PMS2P2, POGLUT2, POU4F1, PRKAR2B, RAB11FIP5, RGL1, RIDA, RIMS3, RRAS, SRR, ST3GAL5, STON1, STXBP1, THAP10, TPD52L1, TRIM9, TSPAN13, TUBB2A, TUFT1, WDR19, ZBTB20, ZNF609, ZSCAN16

Decreased expression (100):
HRAS, TSPAN32, CEBPE, TMEM39B, SCO2, UTP20, NSD1, LIMD2, MLST8, SNHG20, ANKRD40, REXO4, MCRS1, XAF1, ADI1, LYL1, DNAJC17, TLE5, SETD1B, CLTCL1, PTPN7, FGR, PNOC, MON1B, NFKBIA,
TOE1, CDK3, SLC43A1, ZNF32, KCTD15, PEX26, PPAN, PISD, SLC15A3, IFRD2, TERT, TRPM2, CYP20A1, METTL2B, RNH1, MPDU1, ZBTB3, RABL3, CCL2, ACTR8, GTPBP6, SETD6, NT5C, KLHDC4, GFI1,
PPP4R3B, LMNB1, DPH2, ISG15, ADA2, SLC5A6, N4BP2L2-IT2, PSMB10, ARMC6, FXN, CAD, APOBEC3B, MEPCE, HIVEP3, SLC25A22, ECSIT, FAR2, UNG, RELB, TRIB3, RPAP1, MILR1, BRIX1, SNUPN, SHPK,
RRP9, PMF1, HP, GMIP, SPI1, DKC1, LANCL2, DENND4B, DGAT1, ADAP1, S100A12, GABPA, WDR5B, CLPB, RETN, FAM86B1, DEAF1, NOL6, KRI1, GTF2I, RABGGTA, MBTD1, UBQLN4, RPP40, ECHDC2
